Organism: Homo sapiens
Source: Harmonizome dataset NIBR DRUG-seq U2OS MoA Box Gene Expression Profiles
Set type: drug perturbation
Association: gene-drug perturbation associations by differential expression of gene following drug perturbation
Measurement: gene expression by RNA-seq

Increased expression (68):
MDK, GAPDH, ID3, RHOG, RNF39, PHPT1, GBP5, RPL19, ARPC1B, S100A6, SCAND1, RPL18A, PPDPF, FDXR, CST3, NINJ1, RPS5, TRMT112, RPL18, ID1, TPM2, PQBP1, PAFAH1B3, FKBP2, BLVRB,
NDUFB11, APRT, NUDT8, PPIB, SDC4, PCBD1, ARL4C, PCOLCE, CDC20, CUEDC1, PSMD12, MZT2A, TPSB2, IFITM3, KLHDC3, KLHDC7B, TEKT4, MAGED2, SNRPB, TIMP1, IDH3G, PGLS, GSDMD, MVP, PHLDA3,
F2R, TRAP1, LY6E, TMEM258, MICOS13, RPS15, GDF15, EIF3G, NDUFA13, C19orf33, BCKDK, CUEDC2, SNRPD2, RPS19, HSPA2, VAMP5, MFAP2, CPNE1

Decreased expression (155):
CLPTM1L JPT1 SERPINE1 FRMD6 MYEOV MOGAT2 TPM1 TAF11 OCIAD2 SLC30A6 MASTL RBM17 KRT80 MAP2K1 DUSP11 CYCS HPS4 MB21D2 COA4 YWHAH C5orf46 MAB21L4 EDN1 ITGB1BP1 ARGLU1
PMEPA1 POP7 ELAVL1 VLDLR HNRNPAB RHOA RPN1 TAB2 TWF1 PDLIM1 PLAA SEC61G MTHFD2 UHRF1 COTL1 GADD45B PPP1CC PFDN1 NAPG SRSF9 CUL4A GLS2 AMPH NARS2 ARPC1A
WNT11 REXO2 VRK3 TUBA4A PWP1 MRPL14 NIFK EDN2 SLC25A38 RNF7 TAGLN ZNF749 ARHGEF10 TMEM45A EIF5 PHLDB2 TGM2 TUFT1 TTL ITGAE C12orf75 CALB2 DTL NRIP1 DENR
MROH6 TMEM98 YBX1 YWHAQ JPT2 DSTN FAM43B CCDC50 ACO1 ARPC2 BUB1 BIRC5 TMCO1 MAK16 DNAJA1 BZW1 PSMD2 DYNLL1 SOX17 USP21 TRAF5 UBAC1 ENOPH1 PPIF HNRNPD
RAN SPTSSA YTHDF1 PEX19 C4orf46 CALM2 MTSS2 DCUN1D4 SEC22C PUM2 KCNJ3 BET1 EIF3I RPS20 COL18A1 ZXDB JTB CENPN ANO2 FASTKD2 RTCB RXYLT1 CDC6 KCTD15 RRM2
PSAT1 SCHIP1 SRBD1 MED10 RBP1 FBXO7 SAV1 POLE4 TENT4A ARHGEF10L ADAMTS6 DIS3L MAP3K7CL SH3GLB1 PROSER2 PDCD6IP MPC1 VBP1 DNAJC5 FKBP3 DPH3 MELK CLNS1A HDHD5 ORMDL1
AMIGO2 HNRNPF STARD7 PRRC2B TGFB2

Gene list: BE-42-IC00_0.1uM
Dose=0.1uM, Zygosporin A, actin polymerization targeting ACTA1 (Novartis, 6419417)
Link: https://pubchem.ncbi.nlm.nih.gov/compound/6419417
